Perturbed factor: Nsd2 (DataSet_11_257)
Species: Mus musculus
Database: KnockTF
Method: differential expression after knockdown or knockout of a transcription factor or cofactor; direction is not given

Most changed genes, in the source's order (500):
Wnt7a, Cp, Penk, Mgp, Dsp, Ace, Lsr, Rps6ka2, Aldoc, Krt15, Il33, Serinc5, Prl2c3, Ctla2a, Robo1, Pcyt1b, Itgb7, Lpl, Slc4a11, Lipg, Slc9a2, Sgms2, Sspn, Lss, Acss2,
Tnip3, Idi1, Phlda2, Cyp51, Palmd, Pi15, F13a1, Ptgs2, Sprr1a, Apbb1ip, Papln, Slc9a9, Col4a5, Dysf, Tnc, Samd5, Pgr, Ppp1r3b, Mvd, Ube2v1, Acat2, Adamts1, Tnr, Dbp, Dkk2,
Scn7a, Nsdhl, Fstl1, Sema3a, Thbs2, Add2, Coxfa4l3, Thbs1, Uchl1, Insig1, Mylk, Prl2c2, Vldlr, Rdh11, Klf12, Pmvk, St8sia1, Ctla2b, Tmem86a, Acsl4, 4930523C07Rik, Sh3bgrl2, Ly6c2, Rcn1, Lpin1,
Cpm, Enpp1, Spn, Mt2, Megf6, Prkg2, Spp1, Rrad, Cntln, Bend6, Pik3ip1, Arhgef3, Il1rn, Fam20a, Angpt1, Fam78b, Trp53i11, Pdgfd, Nr1d1, Krt14, Enpp2, Pfn2, Hmgcr, Ucp2, Klhl30,
Pid1, Loxl3, Cbr2, Gas7, Scd1, Krt13, Inhba, Calcrl, Prune2, Tprg1, Scara5, Adap1, Serpine2, Fdps, Slc4a7, Rbpms, Megf10, Fdft1, Unc13a, Cd53, Fam114a1, Coro2a, Lrrn1, Slpi, Cd300lb,
Neurl3, Acsf2, Vcam1, Cacnb2, Pmm1, Pcsk9, Ctso, Asah2, Trappc6a, Marcksl1, Renbp, Hspa1b, Arhgef9, Blcap, Mal, Cpd, Prnp, Esr1, Hsd17b7, Bhlhe40, Kif21b, Greb1, Sqle, Synpo, St3gal1,
Ctxn1, Mapkapk3, Sprr2a2, Cebpa, Nrp1, Arhgdib, Zfp503, Zc3h6, Stard4, Fgf1, 1700025G04Rik, Aif1l, Abcc3, Tacc1, Socs2, Hsph1, Klk10, Syt7, Bnip3, Ceacam1, Serpinb8, Ptpn5, Srr, Naga, Cd200r2,
Tshz2, Tgfbr3, Edil3, Clybl, Epdr1, Bhlhe41, Timp3, Scara3, Abcc4, Pcsk6, Ikzf1, Fgf2, Ccdc68, Flrt3, Klf2, Ghr, Cadm4, Peg3, Epha4, Adam10, Atf5, Igsf9, Per3, Arhgap18, Rin2,
Txnip, Sdc2, Ptprj, Manba, Nt5e, Mt1, Mamdc2, Prkar2b, Gbp4, Pla2g7, Adcy7, Ankrd13b, Cacna2d1, Mvk, Ubash3b, Pcyt2, Ca8, Shpk, Mmp10, Crim1, Taf15, Mettl17, Trib2, Adam9, Appl2,
Pros1, Itgb1, Chst11, Myo6, Dhcr7, Pfkp, Grem1, Mtpn, Ttll5, Egln3, Nadsyn1, Foxg1, Col16a1, Ppic, Sc5d, Spon2, Klhdc8a, Spata6, Cd248, Cisd3, Myh10, Hivep2, Elovl6, Idh1, Mras,
Baiap2l1, Aig1, Sec23a, Suox, Pls3, Bmper, D630039A03Rik, Acsl3, Rab20, Nrarp, Cfh, Gsta1, Tnxb, Serpinb9b, Prkca, Tnnt2, Epm2a, Angptl4, Gcnt1, Fbln1, Eomes, Cdk19, Palld, Gpm6b, Mipol1,
Mef2c, Abcg2, Eps8, Arhgap29, Nlrx1, Rnf144b, Antxr1, Zfp704, Pard6b, Mex3a, Nptxr, Dync2li1, Fscn1, Tmx4, Gpnmb, Btc, Padi2, Tet2, Tmem107, Naglu, Sesn2, Pbxip1, Arrb1, Fcgrt, Adm2,
Purb, Itgav, Tle4, Maf, Sgpp1, Ccar1, Gas5, Krt6a, Ptpn22, Mboat2, Ifrd2, Rgs2, Spry1, Mxra8, Dennd4b, Abcd4, Ccpg1, Mmab, Gng12, Ccbe1, Rgma, Wdr74, Pitpnc1, Gcnt4, Osgin1,
Zfp568, Fosb, Fat2, Itgb2, Lrp11, Etv6, Mafb, Olfml3, Mical2, Bean1, Tubb3, Rdh10, A4galt, Zbtb42, Wwc1, Ppp1r15a, Fbxl20, Fut8, Isoc2b, Ier5, Akr1c12, Mex3b, Slc12a2, Plxnb1, Ptpn13,
Ankrd44, Col5a1, Znrf2, Nhsl1, Glis2, Mrpl20, Prom1, Galnt10, Prelid2, Dctpp1, Wdr77, Bcat1, Kifap3, B4galnt4, Ifi204, Srm, Angptl2, Rgl1, Bgn, Fbxl18, Hacl1, Creb5, Loxl2, Snhg7, Itih2,
Nup210, Elmo1, Spire2, Pip4k2b, Aldh1a3, Snap25, Ptp4a3, Htra1, Arhgap6, Chrnb1, Tgfa, Tspan15, Cish, Nop2, Itga7, Fchsd2, Rab3d, Eml3, Stx7, Rhoj, D2hgdh, Rbms3, Gsta13, Jag2, Popdc1,
Mical1, Plk2, Rbm38, Chchd10, Gpc4, Unc13c, Rasgef1b, Plekhh1, Clcn6, Layn, Slc11a2, Gypc, Kctd1, Arhgap32, Map3k6, Plcb4, Ptpre, Slc66a3, Acadsb, Popdc3, Dhcr24, Pold4, Tcp11l1, Rhoq, Man2b2,
Arhgef6, Ghdc, Tbrg4, Trib3, Fam89b, Slc35b1, Tmem106a, Npcd, Imp4, Tfrc, Ece2, Ngfr, Pxmp4, Golm1, Nipal1, Ppp3cc, Ccdc92, Abhd2, Cbx2, Rcc1, Amacr, Nme1, Agl, Fbxl2, Ldlr,
Ttyh3, Klra4, Tmem175, Cd82, Pdk1, Slc25a25, Afap1l2, Aspa, Cdhr1, Slc19a1, Cd38, Cd80, Tmem135, Zfp523, Mtss1, Uqcrq, Glis3, Sema6b, Cdx2, Cth, Rigi, 1110038B12Rik, Lmo7, Dpysl2, Adhfe1,
Ppp3cb, Rsad2, Il1r1, Mgat5, Arrdc3, Nav3, Neto2, Nmnat3, Dhrs3, Ube2h, Idua, Atg9b, Maged2, Ppp1r3c, Lamtor3, Cdkn1b, Ube2ql1, Fam20b, Amotl2, Itfg1, Gas6, Ptk2b, Smtn, Trim27, Ces2e
